Coumarin-111 mg/kg in Corn Oil-Rat-Bone marrow-5d
Rattus norvegicus, Enrichr library DrugMatrix

Set type: genes differentially expressed in rat or human cells and tissues after a compound
Resource: https://ntp.niehs.nih.gov/drugmatrix/

Up-regulated or higher (283):
Acp5, Acyp1, Adss2, Ankrd10, Ankrd13c, Anxa1, Ap1s2, Apoa1, Araf, Arf4, Arl5c, Arpc1b, Arrb2, Asic3, Atp2b1, Atp5f1a, Atp5mc2, Atp5po, Atp6ap2, Banf1, Bcap31, Bpgm, Brk1, Bst1, C17h6orf62-ps1,
C1qa, C1qc, Calm2, Calm3, Canx, Ccl6, Ccnl1, Ccnt2, Ccr2, Cd14, Cd37, Cd40, Cd44, Cd48, Cd53, Cd74, Cdc42, Cdip1, Ceacam1, Cept1, Cert1, Cfl1, Churc1, Clp1, Clta,
Cndp1, Cnn2, Cnot10, Cnp, Copb2, Cox5a, Coxfa4l3, Cr1l, Ctss, Cxxc5, Cyrib, Dapk1, Ddx27, Ddx54, Ddx6, Dek, Dennd4b, Dock8, Dstn, Dusp7, Dync1i2, Dyrk2, Ebf1, Eif3h, Etnk1,
Ewsr1, Faap24, Fam111a, Fam193b, Fbxl5, Fcnb, Fem1b, Fgf9, Fnbp4, Foxa3, Gdi2, Ghdc, Glcci1, Glod5, Glul, Gmfg, Gng2, Gpbp1, Gpsm3, Gyg1, Hacd2, HIAT1, Hif1a, Hip1, Hmbs,
Hmga2, Hmgb1, Hmgn3, Hnrnpa1, Hopx, Hrg, Hsbp1, Hspa5, Ibsp, Id2, Ifit3, Ifngr1, Ikzf5, Il2rg, Ilk, Inhbe, Irf7, Irf9, Ivns1abp, Jchain, Jmjd1c, Kdelr2, Pnp, Kmt2b, Kmt2c,
Kmt5a, Lamp1, Lcn2, Lcp1, Ldhal1, Lgals3, Lig4, Lmo4, LOC100910973, LOC120101643, LOC498277, LOC685548, Lrpap1, Lyz2, Macroh2a1, Mau2, Mdh2, Med1, Mgat3, Mmp2, Mob1a, Morc3, Mrpl17, Mrps5, Msl2,
Ndel1, Cbfb, Nlgn2, Nme1, Nme2, Nnt, Notch2, Nptxr, Oas1k, Ogt, Pdia3, Pecr, Pgam1, Pklr, Plac8, Plpp5, Pnrc1, Pnrc2, Polr1h, Polr2g, Pon2, Popdc2, Ppp1cb, Ppp3ca, Prpf39,
Prps1, Prr13, Psenen, Psma6, Psme2, Ptcd3, Ptprc, Pts, Qki, Rab27a, Rab31, Rab5if, Rab8b, Rac1, Ran, Ranbp9, Rbm25, Rbm39, Rbm8a, Rere, RGD1561181, Rgs2, Rilpl2, Rnasel, Rnaset2,
Rpl10, Rpl29, Rpl32, Rpl35a, Rpl6, Rpp14, Rps11, Rps17, Rps20, Rps3a, Rps5, Rps6, Rps7-ps20, Rps8, Rpsa, RT1-Da, Runx1, S100a4, S100a9, Scn4a, Sdf2l1, Sec11a, Selenof, Selenoh, Selenow,
Serp1, Sert1, Shmt2, Slc35c1, Smad5, Smndc1, Smpdl3a, Snrnp200, Snrpel1, Snw1, Snx2, Snx5, Son, Spp1, Sptbn1, Srgn, Srsf11, Ssr2, Stard7, Stmn1, Stt3b, Sub1, Swi5, Syvn1, Tacr1,
Tagln2, Taldo1, Tcf4, Tgoln2, Thada, Tmed10, Tmed2, Tmed7, Tmed9, Tmod1, Tnfsf13, Tpm4, Tpt1, Tram1, Trim5, Tspan3, Ttyh3, Tuba1b, Txn1, Uhrf2, Unc93b1, Uqcrc2, Uqcrh, Usp18, Usp33,
Vim, Vps51, Wdr13, Ybx1, Ybx3, Zfp36l1, Zfp36l2, Zfp638

Down-regulated or lower (317):
Abcb10, Abcb6, Abcf2, Abtb1, Acsl4, Actl6a, Akr1a1, Akt2, Alad, Alas2, Alox15, Anapc11, Anapc15, Anapc2, Anapc5, Ankmy2, Anp32a, Anp32e, Ap2m1, Apeh, Arf5, Arhgap45, Arhgdib, Arl4a, Arpc1a,
Arrdc1, Asns, Atad2, Atg101, Atosb, Atp5mc3, Atp6v0b, Atp6v1c1, Babam1, Bap1, Baz1b, Bcas2, Bckdhb, Bnip3l, Bola1, Brd7, Bsdc1, Btf3, Bysl, Ca2, Capn1, Carhsp1, Cbx5, Ccne1, Cdc45,
Cdh1, Cdipt, Cdk1, Cdr2, Cenpt, Chek1, Ciao2a, Cib1, Ckap5, Cln6, Cnot9, Cnppd1, Coa5, Cops4, Cops6, Cpeb4, Creg1, Csrp1, Ctbp1, Ctdsp1, Cxhxorf38, Cyb561a3, Cyb5a, Dhrs1, Dhrs11,
Dkc1, Dlgap5, Dnajc9, Dnd1, Dohh, Dot1l, Dpp7, Eef1b2, Eef2, Egln1, Eif4a1, Eif4e2, Eif5, Emb, Emc3, Etf1, Exosc5, Exosc7, Fam120a, Fancd2, Farsb, Fbl, Fbxo9, Fcgrt, Fgl2,
Fip1l1, Fn3k, Fth1, Furin, Gapvd1, Gars1, Gata1, Gbe1, Gclc, Gclm, Gda, Gnb1, Gp5, Gsta2, Guk1, Gypc, H1f0, H2ax, Hadhb, Hal, Haus4, Hbs1l, Hdac1, Hipk1, Hk1,
Hmgb2, Hmgn1, Hmox1, Hprt1, Hspa8, Hspe1, Hypk, Ifrd2, Igfbp5, Ip6k1, Isca1, Kat2b, Kcna2, Kcnn4, Kel, Kgd4, Khk, Kifc1, Lamtor1, Larp4b, Ldha, Lig1, LOC120102456, LOC366772, LOC682398,
Lsp1, Lyl1, Macir, Maml3, Manbal, Mbd3, Med25, Mfn2, Mier1, Mif, Minpp1, Mknk1, Mkrn1, Mmp14, Mob2, Mogs, Mpp1, Mpst, Mrpl10, Mrpl28, Mrpl43, Mrpl53, Mybl2, Ncaph2, Ndufa5,
Ndufb8, Ndufv2, Nedd4, Nedd4l, Nkg7, Nmnat3, Nploc4, Npm1, Npy, Nsmaf, Nsun2, Nubp1, Nup210, Nxt1, Ostf1, Pacc1, Pacsin2, Pan3, Park7, Pck2, Pcna, Pgap6, Phb2, Phospho1, Pi4ka,
Pitpnb, Plcl2, Pmpca, Pmvk, Pnpla2, Pop7, Ppa1, Ppp1r9b, Prc1, Prdx2, Prf1, Prg2, Prkar2a, Prph, Psmb3, Psmc2, Psmc4, Psmd11, Psmd13, Psmd2, Psmd3, Psmd5, Psmd9, Psme4, Ptp4a3,
Ptpa, Ptpn18, Puf60, Rab11a, Rab6a, Racgap1, Rack1, Rbbp6, Rbbp7, Rbpms2, Resf1, Rexo2, Rfc1, Rfc3, Rgs12, Rmnd5a, Rnf10, Rpl12, Rpl21, Rpl23, Rpl39, Rpp30, Rps15, Rps19, Rrp1,
Sae1, Samm50, Sar1b, Selenop, Septin5, Serbp1, Serf2, Sf3b2, Sft2d1, Slc66a2, Slc6a18, Slc7a5, Slpi, Snx3, Sod1, Sparc, Spats2, Spc24, Srd5a3, Srsf5, Steap3, Stk38, Strip1, Syk, Tbca,
Tceal8, Tcp1, Tfrc, Tle5, Tln1, Tmcc2, Tmem134, Tmem14c, Tmem176a, Tmem256, Tmem50a, Tmpo, Tprg1l, Trak2, Trir, Tsc22d1, Tspan8, Ttc1, Tubb4b, Tubb5, Txnip, Uba2, Ube2b, Ube2v2, Ubl4a,
Ubqln4, Ucp2, Urah, Urod, Usp32, Usp5, Vdac2, Vps4a, Vwf, Wbp2, Wdr83os, Xpo7, Ythdf1, Ywhah, Zfand6, Zfp219, Zmat2
